# 28d CPM

Organism: Rattus norvegicus
Source: Enrichr library TG GATES 2020
Set type: genes differentially expressed in rat or human cells and tissues after a compound
Resource: https://toxico.nibiohn.go.jp/english/

Genes (99):
- Adipor2 (adiponectin receptor 2)
- Aldh1a1 (aldehyde dehydrogenase 1 family, member A1)
- Ankrd33b (ankyrin repeat domain 33B)
- App (amyloid beta precursor protein)
- Por (cytochrome p450 oxidoreductase)
- Aurkb (aurora kinase B)
- Bcar3 (BCAR3 adaptor protein, NSP family member)
- Bcl2l11 (Bcl2-like 11)
- Bdh1 (3-hydroxybutyrate dehydrogenase 1)
- Bub1 (BUB1 mitotic checkpoint serine/threonine kinase)
- Ca5b (carbonic anhydrase 5B)
- Ccna2 (cyclin A2)
- Ccnb1 (cyclin B1)
- Ccnb2 (cyclin B2)
- Cdc20 (cell division cycle 20)
- Cdca3 (cell division cycle associated 3)
- Cdh17 (cadherin 17)
- Cdkn3 (cyclin-dependent kinase inhibitor 3)
- Cenpk (centromere protein K)
- Cmtm6 (CKLF-like MARVEL transmembrane domain containing 6)
- Ctdspl (CTD small phosphatase like)
- Cyp4a8 (cytochrome P450, family 4, subfamily a, polypeptide 8)
- Cyp8b1 (cytochrome P450 family 8 subfamily B member 1)
- Depdc1 (DEP domain containing 1)
- Dlg5 (discs large MAGUK scaffold protein 5)
- Ect2 (epithelial cell transforming 2)
- Eef1e1 (eukaryotic translation elongation factor 1 epsilon 1)
- Ermp1 (endoplasmic reticulum metallopeptidase 1)
- Esm1 (endothelial cell-specific molecule 1)
- Fbxo27 (F-box protein 27)
- Fmo5 (flavin containing dimethylaniline monoxygenase 5)
- Fxr1 (FMR1 autosomal homolog 1)
- Hes1 (hes family bHLH transcription factor 1)
- Hmmr (hyaluronan-mediated motility receptor)
- Homer1 (homer scaffold protein 1)
- INF2Q
- Itsn2 (intersectin 2)
- Kif20a (kinesin family member 20A)
- Kif20b (kinesin family member 20B)
- Klf13 (KLF transcription factor 13)
- Knstrn (kinetochore-localized astrin/SPAG5 binding protein)
- Ldaf1 (lipid droplet assembly factor 1)
- Cdk1 (cyclin-dependent kinase 1)
- Lgals3 (galectin 3)
- LOC100909739 (uncharacterized LOC100909739)
- Loxl2 (lysyl oxidase-like 2)
- Lratd2 (LRAT domain containing 2)
- Mcrip2 (MAPK regulated co-repressor interacting protein 2)
- Mki67 (marker of proliferation Ki-67)
- Mnd1 (meiotic nuclear divisions 1)
- Msra (methionine sulfoxide reductase A)
- Mt2 (metallothionein 2)
- Mybl1 (MYB proto-oncogene like 1)
- Nat8 (N-acetyltransferase 8)
- NAT8F6
- Nuf2 (NUF2 component of NDC80 kinetochore complex)
- Nusap1 (nucleolar and spindle associated protein 1)
- Pbk (PDZ binding kinase)
- Pclaf (PCNA clamp associated factor)
- Pcp4l1 (Purkinje cell protein 4-like 1)
- Pla2g12a (phospholipase A2, group XIIA)
- Plcxd2 (phosphatidylinositol-specific phospholipase C, X domain containing 2)
- Plxnb1 (plexin B1)
- Prc1 (protein regulator of cytokinesis 1)
- Pttg1 (PTTG1 regulator of sister chromatid separation, securin)
- Racgap1 (Rac GTPase-activating protein 1)
- Rad51b (RAD51 paralog B)
- Rapgef4 (Rap guanine nucleotide exchange factor 4)
- Rbl1 (RB transcriptional corepressor like 1)
- Rad1 (RAD1 checkpoint DNA exonuclease)
- Rsad2 (radical S-adenosyl methionine domain containing 2)
- RT1-Da (RT1 class II, locus Da)
- Sh3yl1 (SH3 and SYLF domain containing 1)
- Ska1 (spindle and kinetochore associated complex subunit 1)
- Slc17a4 (solute carrier family 17, member 4)
- Slc1a2 (solute carrier family 1 member 2)
- Spc24 (SPC24 component of NDC80 kinetochore complex)
- Spc25 (SPC25 component of NDC80 kinetochore complex)
- Spring1 (SREBF pathway regulator in golgi 1)
- Spsb1 (splA/ryanodine receptor domain and SOCS box containing 1)
- Sri (sorcin)
- Steap3 (STEAP3 metalloreductase)
- Ston2 (stonin 2)
- Tcf19 (transcription factor 19)
- Tfrc (transferrin receptor)
- Tmem9 (transmembrane protein 9)
- Top2a (DNA topoisomerase II alpha)
- Tppp (tubulin polymerization promoting protein)
- Tpr (translocated promoter region, nuclear basket protein)
- Trim36 (tripartite motif-containing 36)
- Trmt44 (tRNA methyltransferase 44)
- Tsku (tsukushi, small leucine rich proteoglycan)
- Tubb6 (tubulin, beta 6 class V)
- Ube2c (ubiquitin-conjugating enzyme E2C)
- Ubn1 (ubinuclein 1)
- Ugt2b1 (UDP glucuronosyltransferase 2 family, polypeptide B1)
- Usp2 (ubiquitin specific peptidase 2)
- Xiap (X-linked inhibitor of apoptosis)
- Zfp618 (zinc finger protein 618)
